GRK6 knockdown 96h HCC515
Homo sapiens, Enrichr library L1000 Kinase and GPCR Perturbations

Set type: genes differentially expressed after knockdown, knockout, mutation or overexpression of the named gene
Resource: https://clue.io/

Up-regulated or higher (300):
CLBA1, DLL3, CXCL12, CARS2, SMCO4, SNU13, RAP2A, SOS2, MBD5, KLF8, SAFB, TAF9B, GRTP1, RIGI, RFX7, CACNG1, WAPL, RHAG, CTSW, PECR, HSP90AA1, GPR85, MIP, SLC5A1, SEC24D,
DBF4B, DIRAS2, CEP57, ELP6, ZNF205-AS1, SLC12A3, NCK2, MRPS28, ERO1A, ALDOAP2, MAN1A2, RPL37, VTI1B, NPY5R, TRIP13, MIEF1, ANKRD6, WTAP, CCNL2, ADAM7, ZNF702P, IL21, IL9R, SEMA3D, RPS3A,
CYP11B1, AIMP1, TNXB, ZIC4, DNAAF1, PPEF2, ZDHHC13, PPARD, GRIK2, CDKN2D, HSPB2, RASAL2, ELOB, EVI2A, IRX5, DMAC2L, EPS15L1, MGST2, ORC4, IL33R, LYZL6, MKRN3, BTBD18, EFR3B, PIK3R5,
TNNI3, SEM1, HNRNPM, KIR2DS3, CABP2, DICER1, SCFD1, USP34, RAPSN, MTMR8, ATF7, KCNB2, AVPR1A, ATP8A1, MAGEB4, GPR37, SYPL1, DHODH, MGC13053, GPR75, UFL1, SIRT3, F9, EPB41L5, HOXA10,
GRK3, PIK3C2G, TAF4, GPATCH4, HTR1E, BORA, CDK13, RALGAPB, EPHA3, PUM3, NOL4, CUX2, ASIP, CYSLTR1, SLC5A7, SMC6, TAS2R13, KCNK1, MMP7, RPS24, LTC4S, MIA3, DIAPH2-AS1, MYO7B, BTK,
ALOX5, ESRRB, GUCA1A, MYT1L, ARFGEF2, IFT27, CBARP, USP11, GSS, CCNE2, CAPN10, PDP1, CFAP70, RARB, CTBP2, AAK1, EIF3B, INO80D, CENPE, G6PC2, MGA, LOC100130741, THPO, LOC729799, POLR1B,
TOP3A, BEST1, MYH15, ZBTB44, MLNR, C8A, ZC3H7B, ZPR1P1, RPL39L, PAX4, RPE65, GIN1, ICA1, KPTN, FAIM, KDM3B, FGF20, SDHD, HSBP1, SURF2, INSRR, DYRK1A, SLIT3, HOXD10, LARGE1,
PPARA, WDR83OS, RPS14, SLC7A2, PRKD1, RASGRF1, MEF2A, YPEL1, CDKL2, MAP3K7, CLN6, SLC35E2B, LRP6, RDH11, MYH3, SMG8, ADGRA3, ICOSLG, CCL25, UBIAD1, FKBP1A, ZEB2, PITPNM3, H1-1, SCNN1B,
RHBDF2, CABYR, ATP4A, ZC3H7A, LFNG, UGGT2, LINC00588, TBL1Y, TJP3, PRAMEF12, MIOS, CSN2, ACLY, STK4, NBPF10, CRYAB, GML, PGM3, DSN1, RAPGEF3, FUT7, STRN3, RSPH14, YIPF3, ITGBL1,
RPL24, LOC100134713, NUDT6, NDST3, PPP1R3C, PIN1P1, FDFT1, ZNF614, PLIN1, KIDINS220, NPY6RP, MOB1A, SCYL2, RBBP6, CCR10, TMC6, DPY19L2P2, KCNAB3, NOL11, ASIC3, TRIM44, SLC16A3, HCK, PPP1R2C, AP3D1,
OR2H1, CENPO, NBEA, FKBP14, RUFY3, MTERF1, OLFML1, ECM2, KCNC4, PLA2G2D, GSN-AS1, SMARCA5, PSMC5, GAL3ST1, MCAM, SIM1, ELOA2, UBE2O, SP4, PARPBP, ZNF440, ABCA6, BICC1, NPR3, FGF13,
PHLDA3, CYP7B1, GPR161, TAF7, TFDP1, TECTA, SOBP, GATD3, SLC37A1, GOLGA8H, ASNS, NTHL1, HOXB6, EPB41L1, MAP3K5, CSN1S1, NUP155, RUNX1, OPRK1, HARS2, RPL13, FGD2, SH3BP2, OR7E14P, SEC14L1

Down-regulated or lower (300):
ABCA1, ACOT13, ACRV1, ADAM9, ADAMTS8, AGPAT3, AKAP6, ALDH9A1, AMDHD2, AMH, ANKRD2, ARC, ARHGAP45, ASB7, ASIC1, ASPSCR1, ATXN2L, B9D2, BCAS2, BCL2L13, BFSP1, BORCS8, BST2, BTN3A2, C1QL1,
CAPN9, CCDC134, CCDC88C, CCL1, CCL17, CD247, CD300C, CD5L, CDH7, CDK5R2, CEACAM21, CEBPB, CEMP1, CHKA, CHML, CHRNE, CILK1, CIT, CIZ1, CNOT8, COL5A3, COL7A1, COPB2, COPZ1, CPNE6,
CRY2, CRYGC, CSF2, CSNK1G1, CWH43, CYP3A43, DDAH1, DDX23, DDX39A, DGKG, DHRS1, DNMT3L, DOHH, DRICH1, DSC1, DSTN, DTX2, EEF1G, ETV2, EXT2, F10, FBXO22, FCHSD2, FEM1B, FEM1C,
FLJ20712, FNDC8, FRMPD1, FTL, FTSJ1, FUBP1, FXYD6, G6PC1, GCLM, GDF10, GDF11, GEMIN4, GEMIN8, GFM1, GHR, GLE1, GNL2, GNRH2, GOLGA2, GORASP2, GPER1, GRAP, GRIK1, GRIP1, GRK4,
GSG1, HABP4, HAUS3, HBEGF, HDAC4, HINFP, HMGB1, HMGXB3, HNF1A, HNRNPH2, HSD3B2, HSPBP1, HTR6, HUNK, HYI, IDUA, IFT46, IGH, IK, IL1A, IL9, ING1, INPP5J, IRF3, KAT2B,
KCNC2, KCND3, KDM4A, KIF4A, KLK15, KLK2, KRIT1, LAMTOR5, LCMT1, LHX5, LPAL2, LPCAT4, LRAT, LSM12, LUC7L2, MAGEC3, MAIP1, MAMLD1, MAPK4, MARCO, MC3R, MICU2, MINAR1, MKRN2, MLLT1,
MRPL2, MRPL3, MRPL46, MTMR1, NAA15, NAT9, NBAS, NBN, NCBP1, NDE1, NDST4, NDUFA9, NEK2, NENF, NEU2, NFKB2, NFX1, NHERF2, NLGN3, NOL6, NPAS1, NUFIP1, NXT2, OPRL1, OR3A1,
OR7E24, OSBP, OSBP2, OSM, OTOF, PCDHGA11, PEX14, PHF21A, PIK3R4, PLA2G3, PLEKHA5, PLEKHM2, PLPPR2, PNP, POU3F1, POU6F1, PPP1R2, PPP1R37, PPP2CB, PPP2R5B, PRMT8, PSG11, PSMB8, PXMP4, PYCR3,
QPCTL, RAB6A, RAB7A, RAC2, RASSF1, RBM48, RBM4B, RCC1L, REEP2, RETREG1, RFC2, RHBG, RMDN3, RNASEH2A, ROM1, RPL12, RPL13P5, RPL19, RPL32, RPL41, RPL7A, RPLP0, RPS10, RPS12, RPS13,
RPS18, RRP8, RSRC1, RTF1, RTL8A, RYR3, S100A10, S100A5, SCAI, SCNN1D, SCRN3, SDK2, SENP5, SFTPD, SH2D4A, SHB, SIRT2, SLC15A1, SLC18A1, SLC23A2, SLC35A2, SLC38A12, SLC44A1, SLC5A5, SLC66A2,
SLCO1A2, SMG9, SND1, SNIP1, SOCS3, SOX13, SRD5A1, SSX2IP, SSX3, STAMBPL1, STK17A, SULT4A1, SUN2, TACSTD2, TAF5, TBC1D5, TCP10L3, THEM6, TIMP1, TLK1, TMCO1, TNFRSF21, TNFSF12, TNK1, TNP1,
TNR, TP53BP2, TPBG, TPT1, TRADD, TRIT1, TRMT9B, TUBA1B, TUBGCP5, TWF1, TXNRD3, UBA6, UBASH3A, UGT2A3, UGT2B15, USP9X, VPS13B, WBP11, WRNIP1, ZBTB6, ZNF180, ZNF3, ZNF35, ZNF692, ZWILCH
